# LJP007 A549 24H-quizartinib-3.33

Organism: Homo sapiens
Source: Enrichr library LINCS L1000 Chem Pert
Set type: genes differentially expressed after treatment with a drug or compound
Resource: https://clue.io/

Up-regulated or higher (11):
- ALDH2 (aldehyde dehydrogenase 2 family member)
- BCL6 (BCL6 transcription repressor)
- CTTN (cortactin)
- DNAJC12 (DnaJ heat shock protein family (Hsp40) member C12)
- FGG (fibrinogen gamma chain)
- LGALS3BP (galectin 3 binding protein)
- MMP7 (matrix metallopeptidase 7)
- NNMT (nicotinamide N-methyltransferase)
- PROM1 (prominin 1)
- SORD (sorbitol dehydrogenase)
- TIMP1 (TIMP metallopeptidase inhibitor 1)

Down-regulated or lower (13):
CYCS, THBS2, ST6GALNAC2, FRZB, TRIM2, MDFIC, PLXDC1, PBX3, ZFPM2, SERPINF1, MYBPC1, ISOC1, H1-2
